Gene set: BX322557.10-ASO_G0215447_01-DEGs
Species: Homo sapiens
Database: Enrichr library FANTOM6 lncRNA KD DEGs
Set type: genes differentially expressed after knockdown, knockout, mutation or overexpression of the named gene
Resource: https://fantom.gsc.riken.jp/6/

Down-regulated or lower (12):
JAM3, PFKP, XRCC5, FGF5, COPA, TRMT1, RRP1, CDCA7L, MAPK8, FHOD3, CEP192, PIGK
